Gene set: MGS1154 Murine PGC1a KO gastroc age24mo v age10wk GSE52550
Species: Mus musculus
Database: Enrichr library SysMyo Muscle Gene Sets
Study: GSE52550
Set type: genes differentially expressed in disease samples or models against controls
Resource: http://sys-myo.rhcloud.com/

Down-regulated or lower (151):
Lrp6, Cc2d2a, Tnfrsf21, Ndst1, Mettl21e, 2510009E07Rik, Nfia, Wac, Sfrp2, Oip5os1, Apbb2, Gbp7, Pdgfb, Ube2v2, Clec2d, Naa16, Smtn, Bckdk, Mrpl51, Rassf3, Lrrc20, Nfatc3, Hira, Rab5c, Pcbp2,
Angptl7, Auts2, Map3k10, Prxl2b, Lbx1, 6430571L13Rik, Olfml3, Smco4, Col22a1, Macir, Six2, Lrrc38, Ca14, Prkra, Gpc1, Zfp362, Fam20c, Slc41a3, Cox7a1, Atp11b, Atp11a, Selenow, Slc16a10, Triobp, H2az1,
C2cd2, Sspn, Msl1, Rin3, Fbln1, Purb, Jarid2, Vps37a, Msrb1, Ago2, Zfhx4, Tnks2, Tinag, Slc38a4, Kbtbd13, Hacd1, Csnk2a1, Camk2a, Ltbr, Gtf2a1, Ache, R3hdm4, Socs7, AI464131, Ccdc43,
Man2a2, Ireb2, Gdf10, Snx24, Pitpnc1, Foxn3, Sec14l1, Gm11451, Srf, Rspo3, 1110002E22Rik, Fibin, H2ax, Kdelr1, Slc16a3, Srprb, Adcy9, Kctd3, Ube2g1, Rab7, Setd5, Zdbf2, Emid1, Frat2, Ubn1,
Pdgfa, Ak3, Pkdcc, Ppp2r3a, Ccdc6, Dnmt3a, Tpbgl, Mcf2l, Cldnd1, Arhgap20, Srpra, Cav3, Lingo3, Frzb, Arhgap10, Chtf8, Atrnl1, Slc37a4, Lzts1, Ano6, Nrep, Ablim3, Smtnl2, Ube2e3, Cdkn1b,
Scn1b, Tmem184b, Ptpn4, Mtres1, Desi2, Capn1, Spry1, Dop1b, Dennd4b, Smad3, Rabgef1, Amer1, Prcc, Hs6st1, Stk24, Lppos, Klhdc3, Smco1, Kdm6b, Slc40a1, Ccdc88a, Pwwp3b, Flot2, Grip2, Spast,
Smox
